CPC008 VCAP 24H-vu0405172-2-10.0
Homo sapiens, Enrichr library LINCS L1000 Chem Pert

Set type: genes differentially expressed after treatment with a drug or compound
Resource: https://clue.io/

Up-regulated or higher (12):
ATN1, ARL4D, CDC14A, DBP, COG7, ZNF586, CDC45, GATA3, BIRC5, FN1, SMARCA4, FGA

Down-regulated or lower (22):
PLSCR2, PLEKHH3, SLC30A10, NQO2, PLXNB1, KRT16, ATP6V1E1, ZNF839, KCNJ12, FASTKD5, DENR, ZNF84, GDI2, ZP2, SIKE1, RFX1, SOD2, ZNRF4, RNASEH2A, TBC1D1, POLR3F, SNAPC3
